Organism: Homo sapiens
Source: Enrichr library LINCS L1000 Chem Pert
Set type: genes differentially expressed after treatment with a drug or compound
Resource: https://clue.io/

Up-regulated or higher (17):
- ANKRA2 (ankyrin repeat family A member 2)
- APOC4 (apolipoprotein C4)
- ASGR2 (asialoglycoprotein receptor 2)
- BCL2L10 (BCL2 like 10)
- C1QA (complement C1q A chain)
- CD84 (CD84 molecule)
- CEP97 (centrosomal protein 97)
- DEXI (Dexi homolog)
- DHX29 (DExH-box helicase 29)
- DYNC1LI2 (dynein cytoplasmic 1 light intermediate chain 2)
- EIF4E2 (eukaryotic translation initiation factor 4E family member 2)
- EIF4EBP2 (eukaryotic translation initiation factor 4E binding protein 2)
- ITGA2B (integrin subunit alpha 2b)
- KANSL1L (KAT8 regulatory NSL complex subunit 1 like)
- PTK2B (protein tyrosine kinase 2 beta)
- SMC1A (structural maintenance of chromosomes 1A)
- SOX11 (SRY-box transcription factor 11)

Down-regulated or lower (30):
- DDX27 (DEAD-box helicase 27)
- NPBWR2 (neuropeptides B and W receptor 2)
- ALDH7A1 (aldehyde dehydrogenase 7 family member A1)
- MTCL1 (microtubule crosslinking factor 1)
- PLEKHH3 (pleckstrin homology, MyTH4 and FERM domain containing H3)
- ST3GAL6 (ST3 beta-galactoside alpha-2,3-sialyltransferase 6)
- DCAF11 (DDB1 and CUL4 associated factor 11)
- TEAD3 (TEA domain transcription factor 3)
- PNLIPRP2 (pancreatic lipase related protein 2 (gene/pseudogene))
- NRAS (NRAS proto-oncogene, GTPase)
- PMPCA (peptidase, mitochondrial processing subunit alpha)
- ABCC6 (ATP binding cassette subfamily C member 6)
- ITGB3 (integrin subunit beta 3)
- EPS8 (EGFR pathway substrate 8, signaling adaptor)
- ZSCAN2 (zinc finger and SCAN domain containing 2)
- APIP (APAF1 interacting protein)
- NPAS2 (neuronal PAS domain protein 2)
- RARB (retinoic acid receptor beta)
- KDM4A (lysine demethylase 4A)
- CHRNG (cholinergic receptor nicotinic gamma subunit)
- ANK2 (ankyrin 2)
- HADHA (hydroxyacyl-CoA dehydrogenase trifunctional multienzyme complex subunit alpha)
- DNAJC16 (DnaJ heat shock protein family (Hsp40) member C16)
- ZSCAN18 (zinc finger and SCAN domain containing 18)
- NR2F6 (nuclear receptor subfamily 2 group F member 6)
- PMP22 (peripheral myelin protein 22)
- CYP2C9 (cytochrome P450 family 2 subfamily C member 9)
- TRIB1 (tribbles pseudokinase 1)
- AURKA (aurora kinase A)
- ZWILCH (zwilch kinetochore protein)

Gene list: CPC008 HT29 6H-ncgc00238551-02-10.0
